# CHRM2

Organism: Homo sapiens
Source: Harmonizome dataset LINCS L1000 CMAP CRISPR Knockout Consensus Signatures
Set type: gene perturbation
Association: gene-gene associations by differential expression of gene A following perturbation of gene B
Measurement: gene expression by L1000 assay

cholinergic receptor, muscarinic 2. The muscarinic cholinergic receptors belong to a larger family of G protein-coupled receptors. The functional diversity of these receptors is defined by the binding of acetylcholine to these receptors and includes cellular responses such as adenylate cyclase inhibition, phosphoinositide degeneration, and potassium channel mediation. Muscarinic receptors influence many effects of acetylcholine in the central and peripheral nervous system. The muscarinic cholinergic receptor 2 is involved in mediation of bradycardia and a decrease in cardiac contractility. Multiple alternatively spliced transcript variants have been described for this gene. [provided by RefSeq, Jul 2008] (NCBI Entrez Gene Database, 1129)

Increased expression (249):
IFI27, DKK1, ID3, CXCL8, ALCAM, DEFB1, NRN1, CXCL2, ANXA1, GPRC5A, IFI44, NHS, ESR1, ANXA3, BCL2A1, UBE2E3, RPS26, ATF3, MECOM, STK17A, ANO1, DRC9, ADAT1, RPP38, SLC35A3,
ZNF281, ARNT2, DNAJA3, GALNT3, MNAT1, XIC, GNAS, IFI44L, LMO2, CCR7, TFRC, RGS10, ERGIC2, TNFSF10, HERPUD1, EVI2A, BEX1, SLC6A14, HSPD1, MYO1C, HSPA8, ARMCX6, SELL, ALDH5A1, HSP90AA1,
HSPB1, LRRFIP1, SORL1, PHLDA1, LAMC2, CLIC5, TARBP1, ABCG2, PDGFC, H2AC6, H2BC5, CMAHP, ELF1, CA2, CDC42, AIM2, CLDND1, DHTKD1, REEP5, CSTA, MT1G, MUC16, HINT1, FEZ1, IVNS1ABP,
BIRC3, ASS1, GSTO1, CXCL10, TSC22D1, MT2A, SMYD2, FXYD3, MAN2A1, MT1HL1, PITX3, IL6, RSL1D1, NCOA3, PI3, DDIT3, SLC25A46, CEBPB, PODXL, MRPL49, DNAJB9, IFIT1, PLAUR, ARMCX3, CAV1,
FOLR1, LTF, MOCS2, DAZAP2, TFPI2, CLU, RGS4, MMP1, NIBAN1, MAP4K4, NT5E, GDI2, LY75, EIF2S3, ARL4A, MT1H, FUCA1, DCLRE1C, ERAP2, FABP1, KCTD12, SMURF2, DDX21, CDH1, IRS1,
SNX11, KDM6A, CXCL13, DMAC2L, NEK7, PAICS, CNOT4, LAMP3, GGH, PRKCQ, ATG5, SNHG32, ITCH, SLC39A8, ZNF654, LGALS3, KIF3B, ENO2, RCAN1, LYRM4, OPTN, NPL, CHI3L2, SET, JCHAIN,
ABI1, SP100, LYRM2, ATP5F1C, KLF2, PSMF1, ITK, NCF2, FOSB, MCL1, MAGEA3, UXT, PAH, SLPI, STAM, RBM34, ARPC3, TRIP12, ERBIN, NDUFB1, NAB1, BID, XK, MT1F, KIF2A,
MS4A3, IGFBP2, RELB, LYST, PSAP, BEX3, WFDC2, ACP1, MRPS33, HSP90AB1, FZD3, GAP43, SERINC5, LAMA3, TFDP2, CHIT1, SLC7A11, CCND1, LAPTM4B, ATIC, GRAMD2B, USP9X, TOX, REL, CDC123,
IFI16, FMO4, MPPED2, NMRK1, CDKN1A, MS4A1, ISG15, GPR171, SLC26A3, CPOX, PLPPR4, DARS1, GTF2H2B, EIF5B, PMP2, SESN1, ERGIC3, RGS1, ARG1, LY96, FOXD1, EIF5, RPL36, LECT2, UBE2E1,
RPS27L, SYT1, PLG, IL2RG, ADH5, SP140L, RIPOR2, CDKN3, ELF5, AKAP8, CTSH, RRAS2, COX7B, KNG1, DAAM1, GPI, METTL5, ST3GAL6, PSMA5, C6orf62, RPS17, CD86, EYA2, SELENOP

Decreased expression (250):
MAP7, RPS4Y1, KDM5D, CD320, CHP1, RTN2, GAS1, APOD, SPOCK1, IMPA2, EIF1AY, PDGFRA, XYLT1, TNNT1, HOPX, FASN, PDLIM3, NPTX2, DES, CGA, YBX3, MAP3K5, HS2ST1, QPCT, HMGB3,
MB, EIF5A, AQP3, DDX3Y, AZGP1, TSPAN12, ECM1, P3H2, CILP, BGN, PLIN2, BCAT2, SLCO4A1, KANK1, SIK1, CACNA2D2, AEBP1, GSTA4, DLK1, DEGS1, SORBS1, ADO, COMP, METRN, CRLF1,
LAMB1, SLC38A1, LPCAT1, PLA2G2A, PDGFRL, ZMIZ1, KIAA0930, ERMP1, ALDH3A2, DAB2, SLC4A2, MFAP2, TSPO, KCNJ15, DUSP1, SERPINF1, PDZK1IP1, PIN1, TTC39A, HSPA2, RNH1, BIN1, RRAGA, SRC, COLEC12,
FBLN2, CKM, PTPRD, PBX3, SLC6A8, FGFR3, PLCXD1, TNNI2, WNT4, ACADVL, SLC16A6, FARP1, TBX3, ATP2A2, CFD, HOXC6, LGR4, NAPA, PCP4, WWTR1, CCND2, NR2F1, PROCR, ELAC2, SLC3A1,
AGTR1, UBE2M, CYFIP2, PSCA, BSG, TTN, PFKM, GTF3C1, CXCL14, CTBP2, EEF1A2, RABAC1, NDRG1, MARCKSL1, RBPMS, ACSL1, AKR7A3, ACTA1, LAMP5, NSMF, CRCT1, TLCD3A, LGALS1, DSC2, KDELR1,
ABHD2, COXFA4L2, AMH, RUVBL1, ENO3, NT5DC2, IGFBP6, NID2, MSMB, PIM1, STUB1, LMNB2, RAPSN, KCNJ16, TLE4, TAX1BP3, TAGLN, SLURP1, DNAJC12, MFAP5, GRAMD4, HMG20B, SNRNP70, SHB, ECH1,
AKR1B1, LYN, KCND3, SYNM, AGT, NOTCH1, DNM1, WFDC1, SLC44A4, PHACTR2, ADAMTS3, ACAA2, DCN, TIMM22, ELN, PAX6, FBLN5, NXN, GNAL, PTPRE, GJA1, MBL2, PTP4A3, SLC25A11, COL3A1,
TGM3, DPYSL2, DACH1, POSTN, SPRY1, NISCH, FHOD3, CAMKK2, GUSB, DMPK, SPON1, NBL1, ABCA2, EPHB6, PERP, KCNS3, SUB1, SPON2, TACC2, FST, HIP1, PCSK1N, TMEM160, NNMT, PLPP3,
SORBS2, TES, ACTC1, TMEM45A, RBM8A, MDFIC, TECR, PNPLA6, DGAT1, STK26, MYL11, ALDH3A1, NOVA1, SDC2, DIXDC1, SUGP2, ADGRL1, CA11, ABCD3, SREBF1, EPB41L3, FBLN1, LACTB2, CRYAB, VLDLR,
SCD, COL16A1, GSTM3, HIP1R, SFRP1, BLNK, DNMT1, LMOD1, PAFAH1B3, TPM2, PDGFD, TLE2, ACO2, GPX3, UBE2S, ANGPTL2, SMTN, MTA1, WASF1, NECTIN2, TCTA, GSTT1, NUCB1, CRNN, TNK2

Link: https://ncbi.nlm.nih.gov/gene/1129
